CPC005 HA1E 24H-helveticoside-10.0
Homo sapiens, Enrichr library LINCS L1000 Chem Pert

Set type: genes differentially expressed after treatment with a drug or compound
Resource: https://clue.io/

Up-regulated or higher (75):
- AAGAB (alpha and gamma adaptin binding protein)
- ARHGAP25 (Rho GTPase activating protein 25)
- CDK5R1 (cyclin dependent kinase 5 regulatory subunit 1)
- FOXO1 (forkhead box O1)
- TCF3 (transcription factor 3)
- GALNT1 (polypeptide N-acetylgalactosaminyltransferase 1)
- ABCB6 (ATP binding cassette subfamily B member 6 (LAN blood group))
- ALDH1B1 (aldehyde dehydrogenase 1 family member B1)
- CNNM3 (cyclin and CBS domain divalent metal cation transport mediator 3)
- TIMELESS (timeless circadian regulator)
- BAG4 (BAG cochaperone 4)
- ATF1 (activating transcription factor 1)
- CPNE6 (copine 6)
- IKBKE (inhibitor of nuclear factor kappa B kinase subunit epsilon)
- ALDH6A1 (aldehyde dehydrogenase 6 family member A1)
- EIF6 (eukaryotic translation initiation factor 6)
- CACNA1D (calcium voltage-gated channel subunit alpha1 D)
- TXNL4B (thioredoxin like 4B)
- CA4 (carbonic anhydrase 4)
- SYK (spleen associated tyrosine kinase)
- MBOAT7 (membrane bound acylglycerophosphatidylinositol O-acyltransferase MBOAT7)
- CMC2 (C-X9-C motif containing 2)
- CXCL13 (C-X-C motif chemokine ligand 13)
- MSRA (methionine sulfoxide reductase A)
- HINT1 (histidine triad nucleotide binding protein 1)
- TAOK3 (TAO kinase 3)
- GALK1 (galactokinase 1)
- CACYBP (calcyclin binding protein)
- ADCYAP1 (adenylate cyclase activating polypeptide 1)
- ASMTL (acetylserotonin O-methyltransferase like)
- SUV39H1 (SUV39H1 histone lysine methyltransferase)
- APOO (apolipoprotein O)
- CD6 (CD6 molecule)
- CFH (complement factor H)
- SPR (sepiapterin reductase)
- PPP1R7 (protein phosphatase 1 regulatory subunit 7)
- PAK1 (p21 (RAC1) activated kinase 1)
- PPP1CA (protein phosphatase 1 catalytic subunit alpha)
- DCAF8 (DDB1 and CUL4 associated factor 8)
- HCG4 (HLA complex group 4)
- UBE2C (ubiquitin conjugating enzyme E2 C)
- FIRRM (FIGNL1 interacting regulator of recombination and mitosis)
- DPM2 (dolichyl-phosphate mannosyltransferase subunit 2, regulatory)
- ABCF2 (ATP binding cassette subfamily F member 2)
- DDX28 (DEAD-box helicase 28)
- AMDHD2 (amidohydrolase domain containing 2)
- TFPI (tissue factor pathway inhibitor)
- DDX60 (DExD/H-box helicase 60)
- RHOV (ras homolog family member V)
- CEP83 (centrosomal protein 83)
- ESR1 (estrogen receptor 1)
- LDB3 (LIM domain binding 3)
- GLRA2 (glycine receptor alpha 2)
- ADRA2B (adrenoceptor alpha 2B)
- EED (embryonic ectoderm development)
- ALDH7A1 (aldehyde dehydrogenase 7 family member A1)
- COL1A1 (collagen type I alpha 1 chain)
- PODNL1 (podocan like 1)
- GFRA2 (GDNF family receptor alpha 2)
- UTP25 (UTP25 small subunit processome component)
- HNRNPH3 (heterogeneous nuclear ribonucleoprotein H3)
- ARHGAP28 (Rho GTPase activating protein 28)
- ACO2 (aconitase 2)
- AIPL1 (AIP like 1 HSP90 co-chaperone)
- CHEK1 (checkpoint kinase 1)
- GALC (galactosylceramidase)
- ADRA2A (adrenoceptor alpha 2A)
- ALX3 (ALX homeobox 3)
- HDAC6 (histone deacetylase 6)
- BCL6 (BCL6 transcription repressor)
- AP2S1 (adaptor related protein complex 2 subunit sigma 1)
- KLF3-AS1 (KLF3 antisense RNA 1)
- GRM2 (glutamate metabotropic receptor 2)
- KIF5C (kinesin family member 5C)
- RASGRP2 (RAS guanyl releasing protein 2)

Down-regulated or lower (122):
- DNAJC22 (DnaJ heat shock protein family (Hsp40) member C22)
- PTK2B (protein tyrosine kinase 2 beta)
- GET1 (guided entry of tail-anchored proteins factor 1)
- ZSWIM1 (zinc finger SWIM-type containing 1)
- CRB1 (crumbs cell polarity complex component 1)
- AKT1 (AKT serine/threonine kinase 1)
- APMAP (adipocyte plasma membrane associated protein)
- TMEM230 (transmembrane protein 230)
- RECK (reversion inducing cysteine rich protein with kazal motifs)
- CDKN2D (cyclin dependent kinase inhibitor 2D)
- PRDX6 (peroxiredoxin 6)
- ENPP1 (ectonucleotide pyrophosphatase/phosphodiesterase 1)
- HEBP1 (heme binding protein 1)
- PSMG1 (proteasome assembly chaperone 1)
- RSU1 (Ras suppressor protein 1)
- ZWINT (ZW10 interacting kinetochore protein)
- GADD45B (growth arrest and DNA damage inducible beta)
- CENPN (centromere protein N)
- NR4A3 (nuclear receptor subfamily 4 group A member 3)
- KCND3 (potassium voltage-gated channel subfamily D member 3)
- ATP6V0E1 (ATPase H+ transporting V0 subunit e1)
- SHB (SH2 domain containing adaptor protein B)
- TIPARP (TCDD inducible poly(ADP-ribose) polymerase)
- DNAH6 (dynein axonemal heavy chain 6)
- COL8A1 (collagen type VIII alpha 1 chain)
- MYO10 (myosin X)
- DCK (deoxycytidine kinase)
- COPS7B (COP9 signalosome subunit 7B)
- ILF2 (interleukin enhancer binding factor 2)
- REEP4 (receptor accessory protein 4)
- NOX4 (NADPH oxidase 4)
- NOTCH1 (notch receptor 1)
- COPB2 (coat protein complex I subunit beta 2)
- POU3F2 (POU class 3 homeobox 2)
- JMJD7 (jumonji domain containing 7)
- DCAF6 (DDB1 and CUL4 associated factor 6)
- EML3 (EMAP like 3)
- SLC19A4P (solute carrier family 19 member 4, pseudogene)
- DNAJC4 (DnaJ heat shock protein family (Hsp40) member C4)
- ZWILCH (zwilch kinetochore protein)
- CDC14B (cell division cycle 14B)
- NR3C1 (nuclear receptor subfamily 3 group C member 1)
- RPL18 (ribosomal protein L18)
- MAPK13 (mitogen-activated protein kinase 13)
- MAPKAPK2 (MAPK activated protein kinase 2)
- GRN (granulin precursor)
- TCP11L1 (t-complex 11 like 1)
- ADH5 (alcohol dehydrogenase 5 (class III), chi polypeptide)
- ID4 (inhibitor of DNA binding 4)
- AKAP13 (A-kinase anchoring protein 13)
- TLCD3A (TLC domain containing 3A)
- EIF3M (eukaryotic translation initiation factor 3 subunit M)
- ACOX1 (acyl-CoA oxidase 1)
- ADARB1 (adenosine deaminase RNA specific B1)
- SPINK2 (serine peptidase inhibitor Kazal type 2)
- MROH9 (maestro heat like repeat family member 9)
- FAIM (Fas apoptotic inhibitory molecule)
- NPEPL1 (aminopeptidase like 1)
- ARPC2 (actin related protein 2/3 complex subunit 2)
- ADO (2-aminoethanethiol dioxygenase)
- DKC1 (dyskerin pseudouridine synthase 1)
- ST6GALNAC2 (ST6 N-acetylgalactosaminide alpha-2,6-sialyltransferase 2)
- CD55 (CD55 molecule (Cromer blood group))
- CDKL3 (cyclin dependent kinase like 3)
- CD36 (CD36 molecule (CD36 blood group))
- DSP (desmoplakin)
- NOC2L (NOC2 like nucleolar associated transcriptional repressor)
- ELK4 (ETS transcription factor ELK4)
- IFNW1 (interferon omega 1)
- NAV2 (neuron navigator 2)
- RPA1 (replication protein A1)
- METTL4 (methyltransferase 4, N6-adenosine)
- HHEX (hematopoietically expressed homeobox)
- PPP1R15A (protein phosphatase 1 regulatory subunit 15A)
- GAPDH (glyceraldehyde-3-phosphate dehydrogenase)
- COLGALT2 (collagen beta(1-O)galactosyltransferase 2)
- FLAD1 (flavin adenine dinucleotide synthetase 1)
- PRB1 (proline rich protein BstNI subfamily 1)
- CRKL (CRK like proto-oncogene, adaptor protein)
- HLTF (helicase like transcription factor)
- CHD3 (chromodomain helicase DNA binding protein 3)
- FAM120A (family with sequence similarity 120 member A)
- CDH6 (cadherin 6)
- STIMATE (STIM activating enhancer)
- C3 (complement C3)
- SPAG7 (sperm associated antigen 7)
- AKT3 (AKT serine/threonine kinase 3)
- KXD1 (KxDL motif containing 1)
- MCOLN1 (mucolipin TRP cation channel 1)
- CDC25A (cell division cycle 25A)
- H2BC8 (H2B clustered histone 8)
- RPAP1 (RNA polymerase II associated protein 1)
- POLG2 (DNA polymerase gamma 2, accessory subunit)
- CRYBB1 (crystallin beta B1)
- RETREG2 (reticulophagy regulator family member 2)
- ABHD6 (abhydrolase domain containing 6, acylglycerol lipase)
- DHRS2 (dehydrogenase/reductase 2)
- CYP4B1 (cytochrome P450 family 4 subfamily B member 1)
- CALU (calumenin)
- DOCK6 (dedicator of cytokinesis 6)
- TRIM2 (tripartite motif containing 2)
- TP53BP1 (tumor protein p53 binding protein 1)
- ANAPC5 (anaphase promoting complex subunit 5)
- HDGFL3 (HDGF like 3)
- BNC2 (basonuclin zinc finger protein 2)
- CREBL2 (cAMP responsive element binding protein like 2)
- RFC2 (replication factor C subunit 2)
- GRM1 (glutamate metabotropic receptor 1)
- RREB1 (ras responsive element binding protein 1)
- HLA-DRA (major histocompatibility complex, class II, DR alpha)
- DCAF11 (DDB1 and CUL4 associated factor 11)
- PSMC6 (proteasome 26S subunit, ATPase 6)
- ZSCAN5A (zinc finger and SCAN domain containing 5A)
- CD24 (CD24 molecule)
- SNX6 (sorting nexin 6)
- COCH (cochlin)
- CACYBP (calcyclin binding protein)
- CEBPD (CCAAT enhancer binding protein delta)
- COPS8 (COP9 signalosome subunit 8)
- NUP133 (nucleoporin 133)
- DTX2 (deltex E3 ubiquitin ligase 2)
- DNAJC1 (DnaJ heat shock protein family (Hsp40) member C1)
